Organism: Mus musculus (genes given as human orthologs)
Source: ChEA3 benchmark signatures
Content: genes that go up after a single transcription factor is knocked out, knocked down or overexpressed (GEO study)

Genes (206):
AASDH, ACSS1, ACTN3, ADGRD1, AIM2, AIRE, ALDH1B1, ALDH5A1, ALPL, AMHR2, ANO9, APOBEC1, ARMCX1, ARRDC3, ARRDC4, AURKC, BBS10, BCAT2, BCDIN3D, BNIP3, CALHM6, CAMSAP3, CAPSL, CATSPERD, CCDC14,
CCDC160, CCDC77, CEP72, CHAC1, CHCHD5, CHD7, CIART, CNPY1, COX7A1, CRADD, CXCL3, CYB561, DARS2, DDIT3, DDIT4, DDX4, DLEU7, DLL1, DMC1, DMRT1, EGLN3, ELL3, ENO2, EPHX2, ESRP1,
FGD5, FGF21, FIRRE, FNIP2, FREM2, FUT9, FXYD6, G0S2, GDF15, GEN1, GLDC, GPT2, GSTT2, HARBI1, HDAC11, HORMAD2, ICAM1, IL23A, ILDR1, INA, INTS3, IRAG2, KCNK1, KLF10, KLF15,
KLF2, KLHL10, KLHL8, KMT5C, KNTC1, LDHB, LEF1, LEFTY1, LEFTY2, LIPH, LPIN1, LRRC2, LRRC31, LRRC34, LRRC75A, LRRC8D, LY6G6E, MAEL, MAP2K6, MAP7D2, MAPK4, MCF2, MCM8, MDC1, MGARP,
MID1, MIGA1, MKS1, MLH3, MRM1, MSRB2, MTFP1, MTIF2, MYB, MYO5C, NAPEPLD, NCEH1, NDC80, NEMP2, NEUROD1, NOXRED1, NUDT12, ORC5, OTX2, PABIR2, PARP16, PATL2, PCYOX1L, PDCL2, PECAM1,
PGBD5, PIM2, PIPOX, PITX2, PLA1A, PLD6, POLI, POLR1HASP, PRDM1, PRDM14, PRIMPOL, PRKDC, PRTG, PYGL, RAB33A, RAD1, RAD51C, RGS9BP, RLBP1, RLN1, RPS6KL1, RSPH4A, RTKN2, SALL1, SENP8,
SHISA2, SIGLEC5, SIRT3, SLC16A3, SLC16A6, SLC1A4, SLC25A13, SLC27A2, SLC30A2, SLC34A3, SLC4A5, SLC6A16, SLC7A7, SLC8B1, SMAGP, SMC1B, SOX2-OT, SRBD1, SRL, STC2, STOML1, TAFA4, TCEANC, TET1, TEX11,
TEX14, TFAP2C, TFB1M, THNSL1, THUMPD1, TNNT1, TNRC6B, TPH2, TRIB3, TRIM13, TRIM63, TTC29, TTPA, TXLNB, TXNIP, USP11, VPREB1, VWF, WFDC2, WNK3, XKR5, XYLB, ZBTB8A, ZC3H6, ZC3H8,
ZGRF1, ZIC2, ZIC5, ZMAT4, ZMYM6, ZRANB3

Experiment: GTF2I KO MOUSE GSE48790 CREEDSID GENE 1452 UP
